Gene set: GSE211829 9 V 1 TAFASITAMAB HUMAN
Species: Homo sapiens
Database: Enrichr library RummaGEO DrugPerturbations 2025
Study: GSE211829
Set type: genes differentially expressed after treatment with a drug or compound
Resource: https://rummageo.com/

Up-regulated or higher (137):
- MCC (MCC regulator of Wnt signaling pathway)
- ZEB2 (zinc finger E-box binding homeobox 2)
- SARAF (store-operated calcium entry associated regulatory factor)
- ZBTB10 (zinc finger and BTB domain containing 10)
- RASGEF1B (RasGEF domain family member 1B)
- TLCD5 (TLC domain containing 5)
- ACOXL (acyl-CoA oxidase like)
- EGR2 (early growth response 2)
- FAM3C (FAM3 metabolism regulating signaling molecule C)
- MARCHF3 (membrane associated ring-CH-type finger 3)
- DNMBP (dynamin binding protein)
- IRAK2 (interleukin 1 receptor associated kinase 2)
- CYTIP (cytohesin 1 interacting protein)
- PRKAR1A (protein kinase cAMP-dependent type I regulatory subunit alpha)
- TSC22D3 (TSC22 domain family member 3)
- SGK1 (serum/glucocorticoid regulated kinase 1)
- SMAP2 (small ArfGAP2)
- IL2RA (interleukin 2 receptor subunit alpha)
- SLC35E3 (solute carrier family 35 member E3)
- LITAF (lipopolysaccharide induced TNF factor)
- FOS (Fos proto-oncogene, AP-1 transcription factor subunit)
- ARID5B (AT-rich interaction domain 5B)
- FBXO30 (F-box protein 30)
- LAX1 (lymphocyte transmembrane adaptor 1)
- CDK13 (cyclin dependent kinase 13)
- SOCS1 (suppressor of cytokine signaling 1)
- IRF2 (interferon regulatory factor 2)
- C3orf52 (chromosome 3 open reading frame 52)
- TCTN1 (tectonic family member 1)
- HBP1 (HMG-box transcription factor 1)
- TMX4 (thioredoxin related transmembrane protein 4)
- MAP3K1 (mitogen-activated protein kinase kinase kinase 1)
- ZNF217 (zinc finger protein 217)
- ERV3-1 (endogenous retrovirus group 3 member 1, envelope)
- ZNF704 (zinc finger protein 704)
- LDLRAD4 (low density lipoprotein receptor class A domain containing 4)
- EML1 (EMAP like 1)
- TP53INP2 (tumor protein p53 inducible nuclear protein 2)
- SAV1 (salvador family WW domain containing protein 1)
- SLC44A2 (solute carrier family 44 member 2 (CTL2 blood group))
- PTGER4 (prostaglandin E receptor 4)
- ZNF821 (zinc finger protein 821)
- ZFP36L1 (ZFP36 like 1 zinc finger CCCH-type)
- ADO (2-aminoethanethiol dioxygenase)
- BACH2 (BACH transcriptional regulator 2)
- WNT7B (Wnt family member 7B)
- AUTS2 (activator of transcription and developmental regulator AUTS2)
- MFGE8 (milk fat globule EGF and factor V/VIII domain containing)
- TSPAN14 (tetraspanin 14)
- PLXNC1 (plexin C1)
- UGCG (UDP-glucose ceramide glucosyltransferase)
- CD44 (CD44 molecule (IN blood group))
- XIRP1 (xin actin binding repeat containing 1)
- ZNF608 (zinc finger protein 608)
- SECTM1 (secreted and transmembrane 1)
- CEMIP2 (cell migration inducing hyaluronidase 2)
- PCDH9 (protocadherin 9)
- FCMR (Fc mu receptor)
- CNOT6L (CCR4-NOT transcription complex subunit 6 like)
- EIF2AK3 (eukaryotic translation initiation factor 2 alpha kinase 3)
- COBLL1 (cordon-bleu WH2 repeat protein like 1)
- RNF103 (ring finger protein 103)
- PELI2 (pellino E3 ubiquitin protein ligase family member 2)
- PNRC1 (proline rich nuclear receptor coactivator 1)
- GATAD1 (GATA zinc finger domain containing 1)
- RIOK3 (RIO kinase 3)
- LIMS1 (LIM zinc finger domain containing 1)
- ITPRIPL2 (ITPRIP like 2)
- KCNJ1 (potassium inwardly rectifying channel subfamily J member 1)
- F5 (coagulation factor V)
- CCNG2 (cyclin G2)
- CEBPD (CCAAT enhancer binding protein delta)
- TCP11L2 (t-complex 11 like 2)
- IKZF2 (IKAROS family zinc finger 2)
- PCGF5 (polycomb group ring finger 5)
- TMEM123 (transmembrane protein 123)
- CDKN1B (cyclin dependent kinase inhibitor 1B)
- CYB5D2 (cytochrome b5 domain containing 2)
- FOXP1 (forkhead box P1)
- NSMCE3 (NSE3 component of SMC5/6 complex)
- PLEKHG1 (pleckstrin homology and RhoGEF domain containing G1)
- PRDM2 (PR/SET domain 2)
- TLE4 (TLE family member 4, transcriptional corepressor)
- KLF6 (KLF transcription factor 6)
- REPIN1 (replication initiator 1)
- BCL2L11 (BCL2 like 11)
- FBXO32 (F-box protein 32)
- CSNK1G3 (casein kinase 1 gamma 3)
- HIPK2 (homeodomain interacting protein kinase 2)
- RGS1 (regulator of G protein signaling 1)
- BTG1 (BTG anti-proliferation factor 1)
- STK40 (serine/threonine kinase 40)
- BIK (BCL2 interacting killer)
- MARCHF8 (membrane associated ring-CH-type finger 8)
- ELOF1 (elongation factor 1)
- CCR7 (C-C motif chemokine receptor 7)
- RTKN2 (rhotekin 2)
- SECISBP2L (SECIS binding protein 2 like)
- CPEB3 (cytoplasmic polyadenylation element binding protein 3)
- ST6GAL1 (ST6 beta-galactoside alpha-2,6-sialyltransferase 1)
- KLHL24 (kelch like family member 24)
- TNFSF4 (TNF superfamily member 4)
- CYTH2 (cytohesin 2)
- MAP4K4 (mitogen-activated protein kinase kinase kinase kinase 4)
- EVI2A (ecotropic viral integration site 2A)
- TXNDC11 (thioredoxin domain containing 11)
- PHEX (phosphate regulating endopeptidase X-linked)
- AHNAK (AHNAK nucleoprotein)
- GLCCI1 (glucocorticoid induced 1)
- PIGU (phosphatidylinositol glycan anchor biosynthesis class U)
- SETDB2 (SET domain bifurcated histone lysine methyltransferase 2)
- P2RY10 (P2Y receptor family member 10)
- RHOH (ras homolog family member H)
- VCPKMT (valosin containing protein lysine methyltransferase)
- MDGA1 (MAM domain containing glycosylphosphatidylinositol anchor 1)
- BLCAP (BLCAP apoptosis inducing factor)
- AFF1 (ALF transcription elongation factor 1)
- PIK3CA (phosphatidylinositol-4,5-bisphosphate 3-kinase catalytic subunit alpha)
- UGT2B17 (UDP glucuronosyltransferase family 2 member B17)
- WASF2 (WASP family member 2)
- FAM117A (family with sequence similarity 117 member A)
- RHOQ (ras homolog family member Q)
- TIAM2 (TIAM Rac1 associated GEF 2)
- ALDH5A1 (aldehyde dehydrogenase 5 family member A1)
- MARF1 (meiosis regulator and mRNA stability factor 1)
- CXCR4 (C-X-C motif chemokine receptor 4)
- TAGAP (T cell activation RhoGTPase activating protein)
- LONP1 (lon peptidase 1, mitochondrial)
- CD69 (CD69 molecule)
- ZBTB32 (zinc finger and BTB domain containing 32)
- GABARAPL1 (GABA type A receptor associated protein like 1)
- AICDA (activation induced cytidine deaminase)
- INPP5F (inositol polyphosphate-5-phosphatase F)
- CYLD (CYLD lysine 63 deubiquitinase)
- FILIP1L (filamin A interacting protein 1 like)
- MKRN1 (makorin ring finger protein 1)
- OPTN (optineurin)

Down-regulated or lower (143):
ALDH18A1, PIK3AP1, CHDH, NCR2, BCS1L, CUL4A, ACLY, SLC35F5, STX2, SNAPC3, ITPRIPL1, NLRP7, FXN, PAG1, CRYBG1, MLLT11, TIMCC, GART, PLD6, LRP8, PHF14, RAP1GAP2, LOC102724560, IDH3A, SLC11A2,
PKN1, RASSF2, NVL, PRELID3B, ANAPC1, AFMID, RGS9BP, SEC14L3, RAB8A, NLRC4, RPRD1A, SLC7A8, APOO, SYPL1, PLEKHA4, FCRLA, MTDH, PPY, ABI3, RAB3A, PRMT5, RWDD4, PSME4, TLR10, GCNT2,
MYH11, TAF4B, ZNF639, NFXL1, ALDH3A2, HSPA4L, HSPD1, LPCAT1, GTF2A2, MRPL19, POLR3G, ITGB7, AHSA1, FPGT-TNNI3K, MTRR, PRKCD, DNAJA1, FKBP4, RPL7L1, FSAF1, GCSH, ESPNL, HSPA8, ZMIZ1, CHRNA6,
IMPA1, IL17RB, DLAT, COASY, GRPEL1, VEGFA, TCP1, XPO5, SPRYD7, AK4, YWHAG, ALPL, DNAJB1, TRNT1, ISG20L2, PCDHGC3, DENND3, LRRK1, ETS2, RNF8, TMEM200A, SLC45A3, WDR12, PPARGC1B, ADAM19,
PNPT1, ABCC4, TERT, ZNF318, MTAP, PCDHA6, CHCHD4, STIP1, VDAC3, SYBU, CUX2, TUBB2B, NLN, PRR3, LMAN1, BAG2, MAPK9, MRPL36, FLAD1, SLC25A12, TSLIG3A, LIME1, MYD88, PDE9A, DCPS,
RABEPK, PSMD2, MAP2K1, EIF2B3, GOT2, CCT3, SIGLEC10, TMEM229B, ANAPC5, CCDC110, PTPN4, ASPH, TLK2, SRPK1, FLNB, SNX22, ICAM1, BPNT1
